# CPC007 HA1E 24H-BRD-K83213280-10.0

Organism: Homo sapiens
Source: Enrichr library LINCS L1000 Chem Pert
Set type: genes differentially expressed after treatment with a drug or compound
Resource: https://clue.io/

Up-regulated or higher (49):
NPRL3, CYP2E1, CRYGB, APOOL, SNCA, ZNF839, JPT2, IFT122, CD4, ECD, GREM1, DIAPH1, ATP6V0E1, MELK, LAMB4, HTR3A, AFF1, FCER1G, KLF3-AS1, C2CD5, ARL2BP, BCL6, ZNF93, MNAT1, TRIM13,
SYNE2, ABCE1, ASRGL1, CEP76, NSDHL, GYS1, HMOX2, TMT1A, CDC14B, GNL2, CCDC85B, MOG, MAMLD1, ERBB2, MAIP1, APOE, IGF2BP2, XIST, PSMD9, DLEC1, ACOX1, COG2, NRG1, CASKIN2

Down-regulated or lower (39):
HTR1D, BCL7A, BMP7, HPRT1, BRD3OS, BBS4, DNASE1L1, IFI44L, ARHGAP25, ZNF10, CEND1, SH3BP5, FZD7, CDC14A, ASPH, GABBR1, NR0B1, C3, KXD1, BBIP1, NR4A2, FGA, LYRM1, ZXDC, BBLN,
SZRD1, MARS1, PTPN1, CDK5RAP3, FZD1, NUDT21, ELP5, NPR2, RFC2, PIP4K2C, CHAT, PAH, AHNAK, LHX1
